Organism: Mus musculus
Source: Enrichr library RNAseq Automatic GEO Signatures Mouse
Set type: genes differentially expressed between conditions of a GEO RNA-seq study

Up-regulated or higher (250):
Src, Bace2, Pak1, Fdps, Ctc1, Abtb2, Pak6, Klc3, 5031439G07Rik, Cdcp1, Trpm4, Plk1, Efna4, Mpzl1, Dsp, Sqle, Ephb3, Mad1l1, Ankrd13b, Psmc3ip, H1f0, Clip2, Tfap2a, Kcnn4, Epn3,
Cyb561, Mki67, Nsmf, Tuba4a, Rgl3, Plxnb2, Plin3, Rem2, Pde9a, Mcm7, Itpr3, Mdfi, Camsap3, Smarca4, Nxf7, Col9a2, Spats2, Morn3, Slc27a4, Duox1, Cited2, Ckmt1, Pcgf2, Pck2, Ppfibp2,
Gne, Gdpd5, Lama5, Rnf128, St14, Igsf8, Rab25, Fos, Jup, Tead3, Sec14l2, Cx3cl1, Ccnb2, Ier2, Pkm, Tgfa, Igsf9, Eif2b2, Sack1h, Sox10, Urah, Ppp1r1b, Mien1, Arrdc1, Pgp, Pgpep1,
Aqp5, Faim2, Ubb-ps, Dhcr7, Apobr, Fzd7, Litaf, Nipal4, Tmc4, Chmp4c, Clstn1, Plxnb1, Col9a1, Smagp, Trip6, Tm4sf1, Cebpb, Wnk4, Sympk, Sdc4, Smtn, Sphk1, Krt8, Pfkp, Shisa8,
Rassf10, Samd14, Emid1, Cpsf1, Nab2, Hk1, Cenpe, Crip2, Fbxw9, Tmem37, Psrc1, Bnipl, Gm15387, Slc20a1, Nherf1, Lxn, Hpn, Gm13394, Epcam, Esrp2, Plec, Frrs1, Col9a3, Syne4, Gpsm2,
Stxbp2, GM10040, Glt1d1, Cd59b, Cep170b, Perp, Cldn3, Itgb4, Egln3, St6galnac4, Tes, Galnt10, Kctd1, Ccdc13, Smyd5, Fbln5, Proser2, Llgl2, Ass1, Cacnb3, Prss8, Ddr1, Grhl2, St3gal5, Pgf,
Ubtd1, S1pr2, Osbpl10, Espn, Cdk1, Noct, Ptk7, Tmem132a, Sh3yl1, Tnk1, Arhgef5, Plk2, Polr1g, Kif22, Mif, Duoxa1, Lrrc8d, Traf4, Atp6v1c2, Fblim1, Cystm1, Troap, Lrfn4, Stap2, Niban2,
Pglyrp1, Dtnb, Tmem98, Serpine2, Aurkb, Etv4, Spint2, Plpp2, Krt18, Crispld2, D630045J12Rik, Dhh, Got2, Ero1a, Trib3, Tmem63b, Tuba1c, Ptpn23, Tk1, Atp1a1, Rhbdf1, Pak4, Bbln, Fpgs, Tmem102,
Rps12, Prom1, Aopep, Josd2, Dcaf4, Jmjd6, Socs2, Slc35b2, Chaf1b, Ttll5, Ier3, Eps8l2, Fhdc1, 2310030G06Rik, Phlda1, Shf, Mapk8ip1, Pgk1, Tgfb3, Ctxn1, Slc7a5, Myo10, Nes, Hook2, Cdkn1a,
St6galnac2, Rtkn, Ephb4, Slc68a1, Dgkz, Foxp4, Galnt3, Pfkl, Myh14, Slc6a8, Rab15, Igsf3, Lcn2, Slc38a6, Tedc1, Ppp1r13l, Thop1, Ssbp4, Spsb4, Trib1, Cdc42bpb, Pcdh1, Gm10163, Bhlhe40

Down-regulated or lower (250):
Hoxc10, Medag, Trim35, Ccdc80, Hnmt, A530016L24Rik, Tmem120b, Chst15, Gypc, Tmem179, Acadm, Siglec1, Hcar1, Slc22a3, Zfp423, Abca1, Fzd4, Bmp3, Pon3, Acsl1, Hoxa10, Ppp2r5a, Papss2, Megf9, Prr32,
Steap4, Cidec, Dock11, Tmem245, Trarg1, Gimap3, Gm13456, Zeb2, Slc16a10, Naaa, Lrp1, Pck1, Mmd, Cyp2e1, Ltb, Adcy5, Wnt6, Nrp1, Pparg, mt-Nd2, Tns1, Slc25a19, Retn, Cyb5a, Apol7c,
Lyve1, Akr1c14, Agpat3, Ighd, Abcc5, Rbp4, Gm15519, Chpt1, Aqp7, Plbd1, mt-Nd4, Psen2, Fam13a, Mocs2, Krt36, Tpte, Abcd2, Znrf2, Adipoq, Gm3883, Heph, Igf1, Rbm46, Fmo5, Cavin2,
Ncoa4-ps, Ddr2, Lpl, Lat, Apol6, Cyp4v3, Adhfe1, N4bp2l1, Alb, Suox, Ms4a4b, Akr1c18, Tshz2, Plce1, Chst13, Cd79b, B3galnt1, Glb1l2, Ppp2r1b, Aldh1a7, Eif4e3, Adra1a, Ttc6, Pde8a, Cd1d2,
Ogn, Adipor2, Dpp4, Smpd3, Gvin4, Xlr4a, Ghr, Art3, Mc2r, Arl4a, Plin1, Id3, Gpat3, Ptger3, Npr3, Nova1, Tspan10, Meis2, Mfng, Ptprcap, Apcdd1, Tox, Ntrk2, Prkar2b, Prnp,
TMEM28, Snrk, Cacna1i, Mrgprg, Rps3a3, Mcur1, Ablim1, Dram1, 1600014C10Rik, Pnpla3, Sell, Zbtb16, Cd300ld3, Akap19, Rasgrp2, Adig, Cav1, Parp3, Trbc2, Efhd1, Adrb3, Gnai1, Efemp1, Sucnr1, Negr1,
Txnip, Cldn11, Timp4, Sgce, Trbc1, Ebf1, Tdrp, Ehd2, Tshr, Zeb1, Scn7a, Dlc1, Bckdhb, Itih5, Hvcn1, Maf, Ankef1, Nrg4, Hspa12a, Hibch, Dennd2a, Pde3b, Ms4a4d, Gpt2, Plaat3,
Pcx, Tmcc3, Ebf3, Irf4, Aoc3, C2, Lama2, Net1, Nr1h3, Ptprb, Sh3tc1, Mbnl1, Acsm5, Ank2, Nnat, Epas1, H2-T24, Lipe, St6galnac5, Vpreb3, Cdh9, Nat8l, Cdo1, Aldh1a1, Celf2,
Sit1, Osbpl11, Itgb7, Zfp275, Eepd1, Cd53, Cd302, Gm10036, Dhdh, Sult1a1, Rtn4rl1, Alas1, Unc93a2, Pth1r, Lgals12, Abhd15, Nid1, Rhof, Colec12, Olfml1, Rgl1, Thbd, Stat4, Aifm2, Pank3,
Gm8221, Slit3, Spon1, Plin4, Tmed5, Sorbs1, Acox1, Cped1, Pdgfra, Slc27a1, Pfkfb1, Klf15, Hsdl2, Phyh, Lep, Serpina3c, Prrx1, Mup10, Cmklr1, Cd36, S1pr1, Itk, Cd1d1, Ptp4a1, Nnmt

Set: Deregulated Neunt Mammary Developed GSE132528 2
Study: GSE132528
